Gene set: Valproic Acid-1500 mg/kg in Water-Rat-Liver-5d
Species: Rattus norvegicus
Database: Enrichr library DrugMatrix
Set type: genes differentially expressed in rat or human cells and tissues after a compound
Resource: https://ntp.niehs.nih.gov/drugmatrix/

Up-regulated or higher (352):
Ctsh, Akr1d1, Mat1a, Acads, Btbd2, Ethe1, Furin, Hpn, Cd63, Mst1, Hprt1, G0s2, Pex11a, Fth1, Rpl10, Adh1c, Cyp2c6, Nlgn2, Rnase4, Pon1, Uqcrc2, Pts, Tcp1, Cyp51, Tmbim6,
Bsg, Plin3, Rbm8a, Cnot10, Ndufs7, Npc2, Tmem150a, Atp1b1, Hnrnpk, Acsl1, Avpr1a, LOC100910973, Ndufaf8, Sdhd, Pitpnb, Pgrmc1, Fbxw5, Tmem14c, Cd14, Mvk, Tgm2, Irf1, Psmd2, Hsd17b12, P4hb,
Esd, Akr1a1, Ppp2r1b, Cnn3, Atp5f1d, Fmo5, Wbp1l, Os9, Cp, Arg1, Ufsp2, Sc5d, Cyp2e1, Ibsp, Pdk2, Mif, Orm1, Cxcl9, Psmc1, Calm3, Dstn, Pmpca, Ndufb10, Dapk1, Pgrmc2,
Glyatl2, Maob, Abhd14b, Grn, Epcam, Msmo1, Gclm, Stard10, Prodh1, Hadhb, Slc25a30, Acadl, Ehhadh, Plpp3, Tyrobp, Id2, Tpt1, Adtrp, RGD1565157, Acsm2, Bri3, C3, Pnpla2, Slc22a7, Gstt3,
Rhog, Shmt2, Pklr, Rack1, Chpt1, Tmt1a, Hibadh, Nptxr, Cox5a, Myh9, Lrpprc, Aldh6a1, Fah, Ip6k1, Lrpap1, Pecr, Nudt7, C1qc, Tcea3, Amfr, Pcca, Fh, Pah, Copz1, Nherf1,
Dhrs1, Smpd1, Aig1, Nthl1, Aadat, Fads2, Dynll1, Dhtkd1, Cpb2, Lrp1, C1s, RGD1309362, Gne, Ctsd, Capn15, Ndufa3, Septin9, Pfkfb1, Echdc1, Ephx1, Ctss, Aifm1, Hmga2, Rpl29, Mvd,
Serping1, Acadm, Cyp1a2, Aldh3a2, Ace, Acsl4, Fam120a, Slco2b1, Pgam1, Acaa1b, Crot, Ebp, Mgst1, Rps8, Tmem176a, Hp, Nme2, Alad, Mrps18b, Ca3, Suclg1, LOC120102456, Plcg1, Copa, Fgb,
Psme2, Osgin1, Phlda3, Eif3h, Clu, Mpst, Crat, Apoe, Hsd17b10, Slc6a13, Serpina3n, Coa5, Nr0b2, Gdf15, Lcat, Fbp1, Atp6ap2, Rbis, Urod, Lamp1, Tnf, Fabp7, Urah, Ap2m1, Xylb,
Slc38a3, Pdia3, Rps3a, Trim28, Hmgcs1, Pnp, Napa, Sert1, Acaa2, Cfl1, Clta, Comt, Azgp1, Wfdc2, Dmgdh, Pdlim1, Psmd6, Plg, Cd74, Me1, Clpx, Tpsb2, Slc25a3, Eif5, Osbpl9,
Gck, Serpina11, Pgap2, Nme1, Rpl12, Faap24, Cyp2c22, Usp18, UGT1A6, Aspg, Popdc2, Hspe1, Dgat2, Gstm1, Ybx1, Vnn1, Uso1, Eef2, Acss2, RT1-Da, Hmgcr, Macrod1, Nedd8, Eci3, Pigr,
Sccpdh, Slc27a2, Psmg1, Ephx2, Afg3l2, Mlycd, Eef1g, Itih3, Gabarap, Adamtsl4, SULT1C1, Stap2, Lypla2, Haao, RGD1564906, Otc, Atp6v1f, Atp5f1c, Mtarc2, C2, Rnaset2, Cyp17a1, Bach1, Fabp1, Ndufb7,
Prodh2, Retsat, Stat2, Atp5pb, Scp2, C1qb, Nit2, Acox1, Srm, Ang, Tprg1l, Slpi, Mgat3, Uqcrh, Prelid1, Slc10a1, Nrbp2, Smad5, Cisd3, Bpnt1, Optn, Fads1, Slc25a10, Cpt2, C1qbp,
Mrfap1, Nipsnap1, Abcb11, Sptbn1, C4bpb, Cycs, Fasn, Irf7, Srrm2, Itpa, Plaat3, Sult1a1, Gda, Trap1, Slc25a20, Plac8, Wbp2, Akr1c14, Acat1, Dhrs3, Atp5mc3, Cyb5a, Tsku, Cidea, C4bpa,
Etfb, Swi5, Decr1, Atp5mc2, Lamp2, Echs1, Cnp, Cyp3a23-3a1, Hacl1, Apoa2, Rpl10a, Serp1, Tacr1, Pgk1, Cd36, Col18a1, Csad, Nsdhl, Gjb1, Rexo2, Emc3, Reep6, Cdv3l1, Stat1, Ak3,
Yars1, Lyve1

Down-regulated or lower (248):
Naxd, Isca2, Cdo1, Ubl3, Pccb, Tst, Nr1h3, Stt3b, Pdcd2, Anapc11, St3gal6, Glul, Psmb7, Cbs, G6pc1, Pck1, Fbxo9, C1qa, Ugp2, Map2k5, Adi1, Selenow, Ndfip1, Pfdn5, Pfdn1,
Sdc2, Mgat4b, Cox7b, Ppp1r3c, Rarres2, Selenof, HSD3B, Mrpl41, Rab5if, Khk, Mat2b, Hrg, Cept1, Creld2, Dnase1l3, Txnip, Rcl1, Vdac2, Bnip3l, Tmem256, Itih4, Sult2a1, Rpl23, Apoc1, Marchf6,
Anpep, Crym, Stmn1, Ldhal1, Ctsf, Erlin1, Slc39a4, Nt5e, Creg1, Gckr, Ran, Tbca, Klkb1, Gsta2, Mrpl16, Rpl35a, Mrps18a, Tspan12, Psma4, Eif4e, Gamt, Yipf5, Psma6, Cmpk1, Nubp1,
Hikeshi, Rps17, Mrps25, Slc25a25, Cela1, Rps19, Ciao2a, Rab11a, LOC120101643, Pnrc1, Tbce, Manf, Tmed7, Qprt, Slc37a4, Nfib, Apoa5, Gc, Kdm5b, Rbp1, Mpc1, Tsc22d1, Cox14, C13h1orf115, Rida,
Snw1, Ssr2, C18h18orf32, Cul3, Kynu, Cyp3a18, Srd5a1, Cmbl, Hao2, Abhd2, Serpind1, Aadac, Washc3, Proc, Grpel1, Serpina3c, F10, Timm13, Babam2, Alb, Mbl1, Use1, Gk, Lage3, Rps20,
Pemt, RGD1565889, Upb1, Zfand6, Baat, Hspa8, Prdx4, Uqcc2, Yipf1, Cd302, Serpina10, Mrps33, Mtarc1, Hsd17b6, Dus1l, Itm2c, Kcna2, Bola1, Tubb4b, Ldha, Cyp2f4, Cyp2c11, Alcam, Ltap1, Dpys,
Gadd45gip1, Prkd3, Gsta3, Stmp1, Ndufb11, Acly, Vtn, Mrpl28, Ahcy, Bkgd, Rnls, Txndc15, Bcas2, Pxmp2, Dusp11, Ube2b, Tmem50a, Nfe2l2, Fkbp11, Ei24, Rrp7a, Apoa1, Stac3, Prph, Fetub,
Slc19a2, Rps11, Pdia5, Trir, Cyp2a2, Ndufb8, Insig2, Dlc1, Atp5f1a, Selenop, Sult1e1, Eef1b2, Spp2, Inmt, Glod5, Cth, Ttc1, Rps15, Sod1, Ppa1, Uxt, Txn1, Rpp14, Dram2, Ndufa5,
Oaf, Vkorc1, Fcna, Gbe1, Timm10, Sar1b, Eif2s2, Zfp36l1, Pc, Mtch2, Sparc, Cavin3, Cdc50a, Dnajc15, Crem, Ccdc126, Btbd1, Asgr2, Depp1, Lypla1, Tmem205, Psmd4, Slc22a1, Mrpl32, S100a16,
Alas2, Mrps23, Churc1, Sdf2l1, Nrep, Tagln2, Adora3, Prpsap2, Gchfr, Rpl32, Fmo1, Rpl39, Mrpl15, Dnajb9, Cyp4f6, Slc66a2, Pabir1, Gnmt, Rps10, Hspa5, Enpep, Ddc, H1f0
